Organism: Homo sapiens
Source: Enrichr library RummaGEO DrugPerturbations 2025
Set type: genes differentially expressed after treatment with a drug or compound
Resource: https://rummageo.com/

Up-regulated or higher (1273):
GNAI2, NMI, ANXA8L1, SNX17, ENPP1, IFI35, MAGT1, DLEC1, ACTR10, HNRNPLL, ADGRG2, B4GALT4, WASHC3, CLIC4, UNC5D, SLC38A9, COQ10B, ZNF706, TNFRSF9, REPS2, TM9SF2, GTF2IRD2B, PTPDC1, PNRC1, RHOB,
CCN2, CAMK2D, IRAK4, DDAH1, RND3, TMEM86A, RNF103-CHMP3, PPCS, TM7SF2, CD47, RHEB, NEXN, PLAAT3, EEA1, ILRUN, CNOT9, SPINK6, PAG1, TMEM14B, NREP, LPL, DNAJB14, PTGFR, TMBIM4, SEC22C,
SAMHD1, HLA-B, AXL, DORIP1, VSIG10, DNAJC28, ARL6IP1, CYB561D1, SFTPA2, IRF9, VRK2, RNF24, LSM3, HPCAL1, SPINK1, CDKN2B, PRKACB, TCEAL9, PTRH1, GANC, UCK1, ALDH1B1, ANAPC11, ADI1, GPR107,
SLC49A4, PRICKLE1, CYTH3, DLG1, HPGD, HABP4, IL10RB, POTEF, SERTAD1, KCTD5, IQGAP1, MAP3K14, KCTD10, CLU, BNC2, ANLN, DGKI, POLE4, ADIRF, KRT80, EIF4G2, SGCB, TTC9, ARMC9, H2AC6,
DIO2, ZC2HC1A, PSG4, PHTF2, EPS15, PHF11, DERA, WDR1, RAD51D, PTPMT1, RNF182, SEPTIN10, CAPN2, YIF1A, NAGK, FAM177A1, MYL12B, USP38, GASK1B, FCHSD2, C1orf198, SPOCK1, FGD6, CD59, PCYOX1,
MOXD1, LMBR1, PLSCR4, C1S, POLD4, ATL3, CIMAP1B, AGFG1, MRPS24, IMMP1L, GET1, ITM2B, NEK7, COBLL1, ATP5IF1, EXT1, CDKN2C, MAPK1, NAP1L4, RPA3, ANO2, MYO6, ANXA10, CITED2, SLC4A4,
URGCP, HSPB3, SLC25A16, TSLP, ESYT2, PSMB9, GSDME, CREB5, ARHGDIB, SEC61A2, ARPC5, CALM1, MYL9, PMS2, EDN1, TMEM265, NECAP1, VPS37D, EHD2, C5orf24, HACD2, CTNS, NXNL2, PDE5A, TUBA4A,
RNF115, EYA4, CREG1, GPC5, CBX5, JAZF1, RMI1, TXNDC17, FLNB, KIF13A, MTMR10, PLCE1, DAB2, KATNAL1, RRM2, WFDC3, TYW1B, SEPTIN8, AGXT, STOM, AZIN1, CREG2, MARVELD2, SPINT1, ATL1,
SPOCK3, SOD2, PHPT1, SYNGR3, SCCPDH, PSG9, TAPT1, SNX12, CSRP2, RAB31, CXADR, COPA, CALCOCO1, OCLN, ECM1, RALGDS, NEDD9, DHRS2, ZNF608, CPEB4, RAB27A, TRIM26, UPP1, HSPA5, PPP2R2B,
CRYAB, HEATR5A, LXN, TNFAIP2, AP1M2, TMED10, SCAMP2, SLC9D1, SECTM1, ARHGAP17, KCTD9, HLA-DRB1, FEM1C, TMEM50A, ROMO1, HLA-E, ACO1, ZBED11, CCDC127, UBC, HIGD1A, STK17B, CDKL2, LAPTM4A, MYADM,
PALMD, TMCC1, GADD45A, INHBE, LIMCH1, TMEM62, IRF1, ELF3, H2AX, ANXA7, TCF19, PPME1, IKBKE, HSD17B1, KIFBP, ZNF611, COPZ1, CSRP1, CREBL2, MYORG, MAP4K5, KLHL41, AP3S1, DSEL, SLC12A4,
P4HA2, RBBP7, METAP2, TNFRSF12A, STX2, RAB30, USP12, NPNT, SYNGR2, STXBP6, BRIP1, BLOC1S1, SH3GLB1, ARSI, MUC1, PCYT1A, DTX3L, CD274, KCNK15, NGRN, MICA, APOL1, STAT1, TRAFD1, SNCA,
FAM161B, MAPRE2, MSRB3, CD9, A1BG, FAM114A1, DGKD, IDS, ARF4, NKX3-1, TPRA1, CAPZB, SURF4, JUND, LIMS2, FERMT2, LLGL1, SPMIP4, SLC2A1, GXYLT2, SEC22B, PARD6A, FGD4, CD177, SNN,
KRT8, BLOC1S2, BIRC2, FRMD5, CFAP410, SENP5, SNX19, DUSP3, SELENOT, CRIP2, PLA2G7, RIOK3, CAPZA2, ATP6V1G1, NUCB2, VAT1, CASP8, SYTL5, TMEM219, SERINC1, HERC4, NFATC2, AHNAK2, INSIG1, RAB18,
CREB3L1, CTTNBP2NL, ANXA4, ARHGAP42, FZD6, SNX7, BTN2A2, ARSG, GINS3, PLS3, TRIM6-TRIM34, PARP9, LUM, H4C15, MAGED2, GABARAP, DYNC1LI1, NDFIP2, CSAG1, CCDC80, RRM2B, MARCHF6, TPRG1L, LIMS1, ARL2BP,
DZIP3, IFT25, KCNK1, CAPZA1, PJA2, PDE4DIP, CAVIN3, LRRC41, CCRL2, ABHD4, ACBD3, EXT2, DAD1, USP47, BUB3, PRUNE2, ARL8B, TUBA1A, RAB32, AFAP1, PTTG1IP, PCYT2, CD63, YIPF5, YWHAG,
CAMSAP2, CAP1, RAB42, RAP2A, RAB10, MSMO1, MMAA, KRT17, DEPP1, TTC7A, DNAJC1, TXNIP, S100A6, MED12L, SHOC1, MSX1, CEP55, ATG13, PLAC8, JPT2, BEND6, SLC38A3, TBC1D23, SMIM24, DCBLD1,
ZFX, PITPNM3, DNAJC12, SEC31A, HBA1, SCGB2B2, MPC2, RBM3, CFL2, TMEM234, PFN2, MOB4, DPH3, IFI27L2, SAMD9, BMP2K, GSTM3, RBX1, NKIRAS1, TCEAL6, TPM1, CTSV, SND1, ARPC4-TTLL3, PRKCB,
PPP1CB, PIWIL3, C11orf24, HMOX1, RDX, AQP3, AJUBA, MORF4L1, VAMP5, SLC1A4, DSG2, BAD, CRB1, CIPC, ITGAV, OMA1, SH3GLB2, SELENOW, PDLIM5, SLC25A24, ANKRD1, TBXA2R, SAMD9L, DYNLT3, TSG101,
ATP6V1D, KDELR3, KPNA1, GAST, PSMD9, PFDN1, SLC2A5, PITPNA, RAP1A, MTFR2, PGM3, CRABP2, OXCT1, CLIP1, ZNF804A, DCAF6, S100A2, TXNDC15, STX12, OXSR1, GLIPR2, TAGLN2, SAMD4A, PIK3R3, SRP54,
CPM, NCK1, AGAP1, F11R, ATP2B4, PIWIL2, GALNT2, CSTPP1, ZFAND5, KIAA0319, MAP7, TMEM14C, TAX1BP1, CAVIN1, ECM2, TLCD5, REXO2, PXMP2, PIP5K1A, SPANXB1, SLC22A3, GOPC, TMBIM6, MYO1E, CALR,
GYG1, TRIO, STON2, DPYSL3, HLA-DMA, SCO2, MIB1, TSPYL2, GREB1L, LMNA, DNAJC10, YWHAZ, DENND10, SLC30A3, HACD1, TMEM107, ABHD5, PMP22, TAX1BP3, UBE2F, TMEM79, NXN, REEP5, TSPAN17, SLC6A20,
CDC37L1, SEC24D, JAKMIP2, ATP6V0D1, CDIPT, MICOS10-NBL1, SHISA4, COXFA4L3, MALSU1, CUL4B, CRYBG1, CCNK, RPS27L, NSMCE3, TLE1, LMBRD1, RABIF, KIF1B, HSPB1, HAGH, DNAJB2, LRP12, C12orf75, SRD5A3, NDRG4,
FN3KRP, SYNPO2, POLK, SCIN, VCL, APOL2, UBAC1, TRIM37, PARP14, DYNLT1, RBM24, TRPC4AP, PDZD11, RAB14, PALLD, PGM2L1, CDKN3, KLHL20, APPL1, SDC4, MYPN, GBA2, PPM1H, MACROH2A1, STC2,
NIPAL3, SGPL1, ARID5B, TACSTD2, SLC44A2, GCLM, DERL1, SMIM14, SEMA3C, DNAJB4, PLLP, GLUL, OLFML2A, PGP, EFEMP1, TCP11L1, NMT2, LAMP2, MAP3K20, LGALS1, KLHDC9, TK1, ANKRD30B, SLC39A14, ACOX1,
IDH2, OSBPL9, LAMB3, S100A14, LNPK, PLEKHA7, TMED7, FRK, TUFT1, USP48, PPTC7, IL7R, ELOVL1, TMEM35B, TMCC3, ANKRD33B, PHLDB2, MYCBP2, TMEM256, SERF2, FXYD3, TREH, TLR3, GPX8, TM4SF1,
FIG4, TRAM1, GSN, HLA-DRA, EGFL7, HINT1, AOX1, STAT6, SELENOS, GBP1, ZDHHC14, ANXA5, EMP1, TGM1, KLF7, HRK, ARPC1B, ST20-MTHFS, TRAF3IP2, NPC1, ACTG2, CSTB, THBS3, MLIP, GGA2,
TAGLN, LGALS3, CRELD2, CASZ1, TRNP1, DNAH5, WWC1, TMEM117, YIPF6, HLA-DPA1, MITF, RYR2, SIRT2, PTBP3, RRAGC, TXNRD1, PINK1, VKORC1, ADAMTS1, XAF1, SSBP2, GINM1, ALDH3A2, MBNL2, SNX6,
PRDX5, LASP1, KLHL5, NCOA4, TMED9, RAB5B, PDCD4, CSDC2, PRRG4, CPE, KCNH5, IL32, LTBP1, PEA15, FAAH2, HACD3, LEPROT, PSMB8, PPP1R15B, SLC22A5, MXD4, ANXA6, FILIP1, ERBIN, CEP112,
GDA, RASA3, C6orf89, NCAPG, GPR176, TKFC, CCNE2, SWAP70, CHEK2, ARPP19, TPM2, NT5C3A, ZBTB38, CORO1C, KCTD12, COX6A1, SLC41A2, B2M, DEGS1, SPTAN1, PITHD1, AK1, PABIR3, GBE1, PEG10,
POSTN, PSG2, RRAS, ABHD2, IFI6, GAB2, SRP14, PRRC1, FBXO32, CISD2, MYBL1, HOXC6, CD58, TMEM9B, EPDR1, SH3BP4, STON1, UFM1, MSANTD3, CYB561, RAB22A, TCTA, STAM, MDM2, STAT2,
SPAG9, MAFB, ATP6V1E1, GSTP1, COL5A2, CFB, MEAF6, BACE2, LDB3, PARD3B, SMIM10, RNF167, ADAP2, AP2B1, ZFP37, FABP3, CDPF1, MYOF, PRPF39, MYL12A, HTR1D, FSTL1, NPL, TMEM263, CDKN2AIP,
CYBRD1, NEK1, C5, RNF11, CAV2, PGRMC2, DMPK, PLCD3, ACBD5, PYGB, TRIM69, PDLIM1, APPBP2, ANXA3, RHOC, MVK, TSPAN5, REEP3, JUN, IGSF10, NRAS, FNIP2, CYP51A1, MAP3K2, STX7,
COPZ2, C4orf33, EEIG1, RASGRP3, SLC38A6, HECA, PHLDA3, TUBB2A, LITAF, FMN1, SLC66A3, FAT4, NQO2, TTPAL, C1QTNF9B, CFAP184, ODF2L, MRNIP, CYLD, ACOT9, TLE4, NECTIN4, ACTG1, WTAP, OPTN,
IFI44L, SQLE, DNAJC9, RHOQ, TNNI3, PIGZ, LIMA1, MMP24OS, BLVRB, PKN1, TPD52, TENT5B, PPIC, DUSP8, WDR47, GARIN1B, APOBEC3A_B, NNMT, NXPE3, DCLK2, B4GALNT1, BARD1, MOSPD1, LRRC32, TMTC3,
SEPTIN1, BCAP29, GBP2, SPNS1, BMPR2, KPNA4, FDX1, SLC25A4, TENT5A, SYCP2, TESK1, CDA, TMEM42, C5orf46, EZR, APOL6, NPHS1, PDXDC1, C1orf116, KRT86, CCN5, ARL3, RAB11FIP2, BCL11B, KCTD20,
DAG1, DSTN, KPNA2, RALA, ADGRL3, YWHAH, AMOTL2, HLA-F, NUDT14, STOML1, ATP6V0E1, TMEM134, LOX, CCSER2, DUSP16, FNBP1, GDPD3, BASP1, MAPK9, USP25, C1R, SEC23A, LYST, MYO16, RNF150,
PTGFRN, ARPC2, LURAP1L, WDR41, DIAPH3, MFSD6, FBXO4, GALT, SLC2A8, CREB3L4, CSNK1A1, TTC14, IRF5, CDH15, AARS1, TM2D2, MRPL33, CNIH4, F2R, PKIB, PDGFB, ERG28, USP40, KLF6, TAFA2,
CRYBG2, GMNN, TSPYL1, MAP1LC3B, ORAI3, AMZ2, CDC6, IGF2R, SMAP1, DRC12, TUBB6, MAF, LRP10, OGDH, ETS2, G3BP2, RAB11FIP1, LUZP2, RCBTB2, TMEM165, LOXL2, NIBAN1, NANOS1, HTR6, CD24,
KIR2DL5B, MYL6, ACTC1, EMP3, SAA2, IFT22, GLRA3, ANO10, ITGB1, GLIPR1, BIRC3, UBE2Z, KRT19, AP1M1, STX3, IQCJ-SCHIP1, CPA4, PSG5, IDI1, GRAMD2B, DAAM1, DDX60L, PNKD, MGST3, UBE2D4,
TPM4, SLC35F6, DYNC1I2, CHMP5, ADAM29, CALU, PERP, PPP3CA, MX1, ALDH1A3, MLLT11, RIPK1, SYNPO, CTSS, TDRD9, PTGR1, GALNT3, SLC9A2, MUSK, KIF5B, LSM8, ANTXR2, CTNND1, NBEAL1, RNF170,
COMMD3, FDFT1, BBIP1, ARL4A, NENF, SERINC3, MFF, SUSD5, H2AJ, STAT3, CCDC90B, HLA-DRB3, GOLM2, PPP1R12A, UBE2H, MAFA, DMXL1, KLHL42, DERL2, IFI27, AKR1B10, SEC11C, SH3RF1, ICA1L, COPB2,
BAMBI, CEND1, CDC42EP3, FBN1, SPINT2, ARHGAP29, RASAL2, TP53INP1, ING3, TMED2, SNAI2, UBE2B, OTUD1, PSMC2, BLVRA, RRAGA, TMF1, PON2, TMEM45B, RER1, GFPT2, WDFY1, EPS8, SAR1B, SLCO3A1,
ACTN4, RAB9A, CD109, GFPT1, TMEM158, ARL6IP5, CAV1, TRAM2, CPQ, SYT12, SLAIN2, ZCCHC17, NSF, GNG2, BAIAP2, PSME2, GREM1, ZDHHC12, HCFC1R1, S100A10, GPR87, CPLANE1, MAPK8IP2, GPNMB, SPDYE16,
ANXA1, CDC50A, NDUFB1, PRSS23, PTN, SHOC2, KRT7, TTLL7, DCN, TCEA3, SLC2A4RG, SERPINE1, ZNF140, EDIL3, TMEM141, SLC38A1, DDB2, HMGN2, AGTPBP1, JAK2, COXFA4, LMF2, TRAK2, SC5D, P3R3URF-PIK3R3,
CYB5R3, C21orf91, TACC1, CABLES1, ANXA2, RIMS1, TRAPPC3, ICMT, KLF2, CNN3, ANOS1, KLC3, RASSF6, COPB1, YPEL5, ZMAT3, COL3A1, RAP1B, JPH2, NFATC2IP, C1orf21, SH3D19, NTNG2, VSIR, HSD3B7,
TMEM106C, ATP6AP2, ARHGAP5, PIAS1, PTP4A3, PLAC1, MID2, SLC3A2, NABP1, GPRC5A, C11orf52, RNF14, CAPN12, APMAP, NDFIP1, RIMS4, PXDC1, HGSNAT, COPS8, SEC61B, CDCP1, TLCD2, CENPI, TOX, PAWR,
CIAO2A, IKZF2, TNNT1, C6orf132, TSC22D2, PIP4K2A, MEA1, CACUL1, FEM1B, SKP1, MEAK7, SBDS, CDKN1C, MSRB1, EMB, SESTD1, ACTR3, COQ2, PAPSS2, ERLEC1, PNPLA8, MFAP5, RAB6A, DNAJC15, CMKLR2,
CHCHD3, IGFBP5, UGCG, CAPSL, ADAM12, SLC46A1, TSEN34, CLHC1, CNRIP1, SPATS2L, LATS2, ITGB1BP1, STK38, SPINK13, DTNA, IGFBP3, RGS14, CASS4, TUBB2B, PIK3IP1, ORMDL2, COL4A4, SDC1, CARS2, WSB2,
TDP2, ACSS2, KDELR2, DHRS7, ACTA1, HTATIP2, TLCD4, RHOA, NOTCH2, SCD, RETREG1, PMAIP1, SQSTM1, NNT, KCNQ1, FER, CASP7, MORC4, ARRDC4, POLR1A, ACOT13, HPSE, H3C7, NAPSA, CTNNBIP1,
ADAM9, MACROD2, RTL8C, PLEKHA1, ATF3, SMPD1, JAK1, NIPAL2, SPCS3, REEP1, DNAJB1, APOBEC3B, PTPN21, MGLL, DYNLRB1, ZFYVE21, GET3, CRISPLD2, TRIM22, ABCG2, IFI27L1, USP2, TMEM87B

Down-regulated or lower (1165):
JAG2, SLC38A5, U2AF1, AKAP1, ZNF598, TWIST2, REXO4, PPP1CC, SRRT, SAMD11, SNTG1, PPFIBP1, LAMA4, PRKX, WFDC1, ENTREP3, ABCF1, SBNO1, RPS23, YIPF2, AK2, GNPDA1, IRAK2, KCNK2, ZC3H8,
RPL37A, TOP1, VDAC1, IFIT2, LARS1, URI1, IMPDH2, TMEM94, KIAA1549, NUDC, MCRIP2, SLC33A2, TOR4A, OSMR, EPOP, BOD1L1, CREM, SLX9, MTAP, RPL4, RBM25, SNX5, TSPAN4, ILF3, SPOUT1,
TRMU, MAP2K7, EP300, SEZ6L2, SRSF7, QSER1, TGFB1, GDF11, COL14A1, SLC1A3, DTWD1, ITPR3, PMEPA1, SLC6A8, SEMA3A, TSHZ1, DZIP1, DNAAF5, CCDC125, SMARCA4, UPF3B, TRAP1, EEF1B2, ETV1, LYPLA2,
PIGO, CFAP97, TARBP1, NAT10, EEF2KMT, MYCBP2, RPL19, METAP2, RIMS2, TCERG1, HGH1, SPRY1, PRDM13, ZNF587, LIPH, PDF, BMPER, TRIB3, HSPD1, NT5C, NAA25, MED13L, TWNK, GMDS, RPF2,
CDYL2, NONO, AP2A2, DDX18, CTSC, TOP1MT, HNRNPC, TFAM, SETD1A, FURIN, IRX3, DDX54, NCOR2, DDX10, PDS5A, GATAD2B, TNRC18, TESC, APP, HNRNPAB, AFG3L2, ADAT2, PPAN-P2RY11, ECEL1, STIP1,
TMEM161A, PRSS21, HR, SOX4, TNRC6B, LLPH, BMS1, SON, STXBP5, SPNS2, RERE, PDHA1, CSTF2, GPATCH4, EXOSC8, CHD3, MEX3A, FABP5, EIF3A, SIGIRR, BRD7, TBC1D4, SNRPE, TPP2, FAM216A,
RBM41, BSG, ETV4, SLC25A36, NSD2, CBX3, RPUSD4, CENPF, ANKRD17, BRIX1, CHD1, NUDT3, ZBTB7A, STX6, FAM86B2, CISD3, TOP2B, PNISR, ZC3H15, TOP2A, EPB41L2, ABCA6, AMIGO2, C12orf57, ANAPC1,
ZBTB40, LUC7L3, NOP58, HNRNPA2B1, EIF2S2, NIPBL, MYC, TIMM13, KPNB1, SVEP1, RNPS1, YLPM1, AMMECR1, UBE2I, KIF15, RPS20, RPL9, TLR4, TWIST1, SH3KBP1, AFAP1L1, WDR3, CFDP1, HOXB4, PABPC1,
PRKDC, PCNX1, RPS19, RRP1B, ANTXR1, EIF3M, SLCO4A1, POLR1B, CLUH, RNF126, POLR3A, GOLGA4, NPR2, PTMS, TPI1, CCT8, ATRX, KCTD6, GATAD1, NOL12, RPL17-C18orf32, NGDN, MLST8, OTUD4, NOP53,
FKBP11, UTP14A, THSD4, PTPRZ1, TYSND1, NUDT15, ATXN2, RPSA2, CHRAC1, EIF5B, NOTCH3, WNT7B, MXD3, MRPS31, DHX9, BHLHE40, TOMM7, ERMP1, AGPAT5, EP400, CPSF1, SLC16A6, CACYBP, PUM3, EEF1G,
MAGOHB, PTDSS1, NOLC1, BRD2, IRF2BP2, ITFG2, CD55, PTGES3, PRPF31, SLC6A15, SYF2, LLGL1, ATP11C, RBMX, IRS1, NPM1, CHAF1A, RPS28, GCN1, CCT2, NEIL1, PRRC2A, RPL5, RPSA, SET,
SNU13, CYB5B, AKR1C2, BOP1, TUFM, PDE3A, DDX27, TBL1XR1, ERGIC1, FUS, DUSP4, RPL41, SNRNP48, PPP5C, PTGR3, TSR1, HOMER1, AKT2, MRPL30, TIMP1, ST3GAL5, NUFIP1, INCENP, NDRG1, PHLDA1,
KLF5, TMX1, IRS2, ERAP1, RPL10A, RACK1, HMGN5, CWC27, PNN, SNX27, FOXO1, NHP2, RAN, DEAF1, FN1, OSBPL5, PTPN12, SLC27A5, GTSE1, NUMA1, HMBS, PRIM1, SMC3, CASKIN1, TBL3,
HEY1, ROBO1, MYO1B, GDF15, TRIM2, MXI1, PHLPP1, WDR36, THOC5, RPL23, DYNC2H1, PLIN2, TCF7, NASP, SLC7A2, BICC1, GNG11, RPL27A, GLI3, CD44, NUP50, YY1, PKP4, ASIC1, NSD3,
DUS1L, RPL36A, NCOR1, POMP, NCOA7, NSRP1, PTBP1, ACOD1, PRPF38A, ICE1, AQP6, RBM8A, HNRNPD, ZMYM2, CA9, PHYKPL, HMGB1, RAPGEF3, LRPAP1, ZNF503, NOP16, TOB2, KHSRP, RBM15, MAP2K6,
ITGA2, NSA2, MRPS17, RPLP2, THRAP3, UBOX5, PRMT1, NDUFB9, MTIF2, UBAC2, GIGYF2, CD320, RBM28, HOOK1, PRPF38B, NOP56, SLC25A6, FAM43A, DKC1, GATAD2A, ONECUT2, CXCR4, TRPS1, SLC7A11, NR2F2,
COL4A2, ZNF83, PAPOLA, RAB33B, DNAJC5, BTBD3, USF2, WDR4, GART, CTCF, CCDC124, RMND5B, KARS1, RREB1, CCNJL, BAZ2A, PRRC2B, BRICD5, DUT, NOM1, UBE2O, CEP41, CHID1, UTP18, RPL35A,
EIF3D, BTN3A3, MSI2, NSD1, HAUS6, EHMT2, SLC6A6, HSP90AB1, WLS, ADGRL1, TFRC, RPS27A, CHD7, MIDN, SRGAP1, MCAT, CTDSP1, LYAR, MFHAS1, EBNA1BP2, PIGT, FZD10, SAFB2, TARS1, ENC1,
PDIA6, ZNF775, RPL7A, THOP1, SART3, NRIP1, PUS7, SPAG7, PAPPA, KIF9, HSPA9, CENPV, COLQ, ANKZF1, CSNK1E, RPL26, PUM1, NCAPH, LARP1, BPTF, HNRNPUL1, TLN1, UIMC1, CETN3, OXA1L,
PPRC1, DNM3, POLR1D, MARK4, PUS7L, ANP32B, PRPF40A, ADNP, RPS9, SHMT2, ANAPC7, NUDT8, PABPC4, RPS24, PTPRE, RPS21, ATAD3A, HNRNPH1, DELE1, NDUFV3, RPL22, CDC37, POM121C, GTPBP4, PWP2,
RSL1D1, LRPPRC, SLC35F2, FAM217B, RPL18, SF3B3, SMIM44, MPV17L, SRSF3, EFTUD2, YBX1, MRPS34, TFPI2, SDHA, PTGS2, RAB43, FAM162A, DCLRE1C, ACSL4, GEMIN5, RPS7, NOC3L, SRMS, CUL4A, EGLN3,
B4GALNT2, WDR12, UBTF, RPL29, CEP290, ACIN1, SLC16A9, FBXL6, RBMS3, ITPRIPL2, RPS4X, PRAG1, TOMM40, ZFHX3, MDH2, RANGAP1, RFK, ARSJ, RNF44, MRGBP, BMP4, USP3, CCT6A, USP7, TNRC6A,
CABIN1, ZDHHC3, SIGMAR1, ANAPC16, PABPN1, RASSF8, EIF4G3, TSPAN6, IRAK1, MLLT10, ZNF423, DDX51, NR4A2, RPL3, RAD50, DIDO1, SFSWAP, SOBP, LRIF1, CCNB1, NFKBIB, OLFM1, NUP93, LRFN1, JARID2,
ETV5, XRCC5, FUBP1, CCDC88A, USP42, POLR1G, PKM, EEF2, MIURF, RPL34, NEK6, KCNAB3, RPL11, NFAT5, DYRK1B, TFPI, SF3A1, RBBP6, HIF1A, PGK1, DDX39A, KCNJ12, IFT54, SPAG8, HNRNPU,
ATIC, UTP3, RANBP2, NAP1L1, BRD4, MTARC1, NLE1, TSC22D1, PITPNC1, EGFR, PIK3R4, ZNF48, SOCS6, HSPA4L, DAZAP1, SLC43A3, SHB, GATA2, PHF23, ADGRE2, PATL1, YBX3, ANP32A, DCTPP1, RAI14,
COX7C, RBM26, RPS8, FMNL2, XXYLT1, UQCC3, IPO5, SHROOM3, RBM15B, DNAJC2, NPM3, SH3BP2, NPAS2, ITPR1, DDX56, PARPBP, PA2G4, SNRNP200, RBMX2, KNOP1, GJA1, SLTM, CDK16, PHF3, RPL38,
IPO7, CENPE, NFE2L2, ZNF395, ZC3H13, PSD3, BIRC5, NOL8, LETM1, TRIM59, KNL1, SRRM1, RNASE7, PQBP1, BAZ1B, FARSB, SRSF1, MRPS30, CDK12, BRD1, HSPH1, MPST, KIF2A, SYNCRIP, CHCHD10,
ITGB5, RPL36, UBIAD1, PTPRF, RPL28, PRRC2C, HSPE1, FANCD2, POLR2F, RPS3, RPLP1, SLITRK4, MBD4, TCF7L1, LDHA, PAICS, PDK4, NCOA3, CHTOP, LRRC61, KYNU, UPF2, LRRC75A, DDIT4, STOML2,
APRT, KRABD3, AURKA, MDFIC, KDSR, IFIT1, MT2A, PTPN11, FTH1, MGAT4B, PXDN, LBR, HLTF, FAM107B, RUNX3, RPS6KA2, LSM12, SCO1, CCT4, ALG1, GEMIN4, CCNF, MRPS27, MRPL48, ZNF593OS,
TMA16, CEBPZOS, ENTR1, ZNF843, TOMM70, MACF1, GID8, ZMYND8, POLR1A, EIF3CL, DDX46, RUVBL2, PDE4D, SPRY2, LMAN1, LOC102724560, BRD9, FERMT1, TTLL12, ATAD3B, ATP5F1D, ZNF106, LONRF3, OSBPL10, SRRM2,
MPRIP, SPOP, SURF6, UBA2, DPP7, MRPS5, OAF, CCN3, HCFC1, RUVBL1, NHERF2, RPS14, CCDC18, SF3B2, MRTO4, SLC16A3, TRABD2B, NCAPD2, EPN1, DPH5, PRRX1, TCOF1, FAM120A, ANKLE1, PPY,
RPL8, RPAIN, AKAP9, TPX2, ALG3, KRR1, TTF1, JMY, RHOBTB2, WIZ, ST3GAL1, MCM3, POLR2E, MRPL13, LTBP3, TCF7L2, EIF4A1, ARID1A, TOMM22, CLPB, MRRF, NACA, ATF4, CLYBL, VEGFB,
RPS29, UBE2V1, ERC2, DHX33, TRIB2, LYRM7, PUS1, RPL23A, PDE10A, ATP2B1, RPL7L1, LRP8, KDM3B, SLC22A23, ZNF354A, RPL13A, ARHGAP12, TENT4B, ABCC3, NOS1AP, TARDBP, SLC25A37, PALM2AKAP2, KMT2B, TRIB1,
TMEM38A, PDAP1, KLHL26, XPO5, DUSP6, WDR43, ZNF618, UBA1, CASP4, EXOSC4, MGA, SMAD5, BRI3BP, PRPF19, SERPINE2, DHX30, PAQR5, ANKRD11, RPS19BP1, FBRSL1, GCC2, HNRNPK, FASN, SLC25A13, DHDDS,
RBM14-RBM4, TGM2, CH25H, USP36, ZBTB44, MDC1, HEATR1, LDHB, SPRED2, POLR3G, MCTP1, CSNK2A2, NFIB, APEH, NPTX1, TXNL4A, HSPA4, PPIA, SERBP1, ANP32E, HNRNPR, CWF19L2, SMC1A, UBA52, THOC2,
RNF149, ZNF496, IRF2BPL, PTP4A2, PPM1G, SSBP4, SLPI, H1-2, DDX19B, ZC3H18, SLC25A23, UBR5, SLC19A1, YEATS4, MYBBP1A, CCNI, SPRED1, RPL6, SEMA3F, PDCD7, GTPBP6, KDM6B, HNRNPA1, BRD3, DNASE1,
ZFP36L2, NHSL1, HERC5, EMC10, EIF3F, RPS16, ZFPM2, RPL18A, SNRPD2, PYDC1, CEP83, TAF1D, SCAMP1, INO80, SH3RF3, DARS1, SSB, PRKAA2, ATP1B1, CCDC86, RNF157, LSMEM2, CRTC1, PDCD11, PFAS,
AUTS2, NIPSNAP1, NDUFA10, LGALS3BP, CDC42BPA, DNMT1, BCLAF1, CDH12, CEP350, GCSH, SHC3, KCNJ11, RNASET2, SACK1A, TPR, ARL4C, PTGDR2, C3, CDT1, TIMM44, RAP1GAP2, TRIOBP, SFPQ, FSTL4, FBL,
KIF14, AHR, MMP2, RAD21, IL1R1, TSPAN1, TRA2B, CREBBP, COA7, MRPS25, POLR1F, COL8A1, HSBP1, RBPJ, RABL6, ST13, DROSHA, SETD2, HLA-A, PLA2G4A, SLC16A1, CPT1A, PTPMT1, CA12, RPL14,
RPS2, ICAM1, ALKBH2, AEBP2, EPAS1, BID, RSL24D1, NOL11, PURA, INSYN2B, SMC4, SRP72, LAPTM4B, RCC1, COL15A1, LAMC2, MYO10, ATP5F1A, SNRPF, RPS5, CCT3, MCM10, TNFRSF10A, DDI2, FAT1,
AVL9, EIF2A, RPS6, AGO2, PTGES, RIN1, RPL7, SCAF11, MRPS18A, RPS26, POLR3E, LUC7L, PRR11, ADSL, SEMA3B, EIF3K, HUWE1, TGFBI, BICD1, MRPS18B, ZFP91, ITGA1, BDP1, NR2F1, SMOX,
MLLT6, RPL15, RPL37, ZPR1, RPS15A, PCBP2, IER3, NOP14, NFIA, NDC1, MSL2, RANBP1, ARGLU1, PCDH7, ZNF579, BZW1, LAMC3, RPL21, ARHGAP18, KIAA1143, DRC11, PLXNB2, NUCKS1, SPTBN2, ENAH,
EIF3B, SLC15A3, EIF3J, ARHGEF16, CNBP, SRSF6, MDN1, HMGB3, SOX12, DFFA, H1-4, KHDRBS3, PHIP, GON4L, NME1, SAPCD2, CARD10, MYOCD, EIF3L, GLMN, GRWD1, SDAD1, LGR6, CDK5RAP2, GATC,
HNRNPM, EWSR1, RGS7, LUC7L2, TNFSF15, GNL3L, YWHAB, HNRNPDL, SGK1, SUPT6H, EML4, POU2F1, TYW3, RSF1, POLR2A, CBX4, EIF4G1, EIF4B, RSPO3, HMGA1, FKBP4, SYNGAP1, TLE3, SORD, SSBP1,
NIFK, WBP2NL, SINHCAF, CCDC88C, WBP11, STS, TPT1, MZT2A, N4BP3, P3H4, UBXN1, STRBP, MTG2, PTCD3, NEFH, GADD45GIP1, SNRPA, EPHB4, PSMC5, MRPS2, ITGA11, TRMT112, KRI1, CDCA4, RASIP1,
OASL, TRIM27, DHX36, PELP1, NELFB, SETD5, LAMB1, KCNH8, PGPEP1, CUX1, RPL32, TMTC1, ID1, BUB1B, U2SURP, HDGF, CMIP, UTP20, DSPP, SMARCC1, EARS2, PDCD2, ANKRD44, SPPL2A, NME8,
RPL12, MRC2, PTMA, PCOLCE2, SSRP1, MED12, FTSJ3, SCRIB, CCND1, CHD4, GALP, XRCC6, ZNF703, HNRNPUL2, GNL3

Gene list: GSE209898,GSE209899 0 V 1 TRAMETINIB HUMAN
Study: GSE209898, GSE209899
